CPC005 HT29 24H-tetrindole mesylate-10.0
Homo sapiens, Enrichr library LINCS L1000 Chem Pert

Set type: genes differentially expressed after treatment with a drug or compound
Resource: https://clue.io/

Up-regulated or higher (32):
- AAK1 (AP2 associated kinase 1)
- ACOX1 (acyl-CoA oxidase 1)
- ADH5 (alcohol dehydrogenase 5 (class III), chi polypeptide)
- AKT3 (AKT serine/threonine kinase 3)
- ANKRA2 (ankyrin repeat family A member 2)
- APOOL (apolipoprotein O like)
- ATP6AP2 (ATPase H+ transporting accessory protein 2)
- ATP6V0C (ATPase H+ transporting V0 subunit c)
- CACNB2 (calcium voltage-gated channel auxiliary subunit beta 2)
- CASP6 (caspase 6)
- CCHCR1 (coiled-coil alpha-helical rod protein 1)
- CDC40 (cell division cycle 40)
- CDH3 (cadherin 3)
- CHCHD7 (coiled-coil-helix-coiled-coil-helix domain containing 7)
- CLDN18 (claudin 18)
- CNOT7 (CCR4-NOT transcription complex subunit 7)
- CRB1 (crumbs cell polarity complex component 1)
- DDX18 (DEAD-box helicase 18)
- DICER1 (dicer 1, ribonuclease III)
- DSG2 (desmoglein 2)
- GHR (growth hormone receptor)
- GOSR2 (golgi SNAP receptor complex member 2)
- GPR22 (G protein-coupled receptor 22)
- HDC (histidine decarboxylase)
- HEMK1 (HemK methyltransferase 1, mitochondrial release factors N(5)-glutamine)
- JPT2 (Jupiter microtubule associated homolog 2)
- KDM4A (lysine demethylase 4A)
- NAXD (NAD(P)HX dehydratase)
- NFIB (nuclear factor I B)
- NOTCH1 (notch receptor 1)
- PROS1 (protein S)
- SMC1A (structural maintenance of chromosomes 1A)

Down-regulated or lower (16):
- ADSS2 (adenylosuccinate synthase 2)
- IGF2R (insulin like growth factor 2 receptor)
- ASS1 (argininosuccinate synthase 1)
- ADCK2 (aarF domain containing kinase 2)
- DICER1 (dicer 1, ribonuclease III)
- JMJD6 (jumonji domain containing 6, arginine demethylase and lysine hydroxylase)
- ATP8B2 (ATPase phospholipid transporting 8B2)
- CBLB (Cbl proto-oncogene B)
- PTPN21 (protein tyrosine phosphatase non-receptor type 21)
- CDK10 (cyclin dependent kinase 10)
- ADAM3A (ADAM metallopeptidase domain 3A (pseudogene))
- ITGA2B (integrin subunit alpha 2b)
- YRDC (yrdC N6-threonylcarbamoyltransferase domain containing)
- ALOX5AP (arachidonate 5-lipoxygenase activating protein)
- ECEL1 (endothelin converting enzyme like 1)
- MTCL1 (microtubule crosslinking factor 1)
